Organism: Homo sapiens
Source: Harmonizome dataset NIBR DRUG-seq U2OS MoA Box Gene Expression Profiles
Set type: drug perturbation
Association: gene-drug perturbation associations by differential expression of gene following drug perturbation
Measurement: gene expression by RNA-seq

Increased expression (19):
- LSM7 (LSM7 homolog, U6 small nuclear RNA and mRNA degradation associated)
- RPS11 (ribosomal protein S11)
- RPS3 (ribosomal protein S3)
- HDAC5 (histone deacetylase 5)
- RPS9 (ribosomal protein S9)
- CRYAB (crystallin alpha B)
- RPL28 (ribosomal protein L28)
- RPL35 (ribosomal protein L35)
- PPDPF (pancreatic progenitor cell differentiation and proliferation factor)
- MYL2 (myosin light chain 2)
- JPT1 (Jupiter microtubule associated homolog 1)
- RPL18A (ribosomal protein L18a)
- PGP (phosphoglycolate phosphatase)
- C12orf57 (chromosome 12 open reading frame 57)
- PHPT1 (phosphohistidine phosphatase 1)
- GUK1 (guanylate kinase 1)
- SF3B6 (splicing factor 3b subunit 6)
- IL18 (interleukin 18)
- BLVRB (biliverdin reductase B)

Decreased expression (3):
- AFG3L2 (AFG3 like matrix AAA peptidase subunit 2)
- IER5 (immediate early response 5)
- COTL1 (coactosin like F-actin binding protein 1)

Gene set: AD-86-XL96_10uM
Dose=10uM, Lansoprazole, H+/K+-ATPase Inhibitors targeting ATP4A, ATP4B (Novartis, 3883)
Link: https://pubchem.ncbi.nlm.nih.gov/compound/3883
